KIFC1
Homo sapiens, CM4AI KOLF21J CRISPRi Gene Perturbation Atlas, Harmonizome

Up-regulated genes (267):
MFSD6L, C1QBP, SIGLEC15, SLC6A19, ASPG, NWD2, DHX9, AKAP11, IL33, ADRB2, DAPL1, COL3A1, RUNDC3B, ADAM33, NUTM2G, HSPA1L, SCLT1, TMEM229A, SPMIP2, AMER3, SPMAP1, PCDHB3, APCDD1, BARX1, ZNF33B,
ZNF292, CA1, UPK3A, MYBPHL, HES3, PARVG, C3AR1, STOML3, TMPRSS12, LOC124904542, TMEM225B, PNMA5, TGM2, LRRK2, THRB, PRH2, SLC9C2, SEMG1, GSTT2B, CEP295NL, CBLIF, DIO3, ADAMTSL5, TM4SF1, LKAAEAR1,
CUBN, HRH4, OR56A4, IL4I1, MTMR11, ABCA9, PROKR1, AQP7, PRAP1, CCDC27, LURAP1L, KLRF1, PTGER3, FKBP1A, TBC1D26, NAF1, PERM1, FGF16, SLC34A2, ZC3H12B, HIGD1B, FBXO6, FOCAD, OOSP1, KCNK15,
RSPH6A, GFAP, TNS4, IRF2BP1, SRL, SLC30A2, NLRP14, DDX43, OR6A2, CIITA, ACKR3, MRLN, AADACL3, TBX10, SLC23A1, PSKH2, FABP12, RABEP2, CPZ, KIF12, BTBD18, MORN5, ADTRP, F2RL2, LAMP2,
ANXA5, SH3TC2, ZNF396, SMIM41, MAP1LC3C, PABPC1L2A, BEX2, RSPH9, PRSS38, AMDHD1, CA3, PDE4A, RAB40A, HHIPL2, TSPAN8, LRRC56, TRIM72, OVCH1, PSD, SEC14L4, KPNA7, CKMT1B, GSTT2, DIAPH3, CSPG4,
IFITM10, UBE2D3, MID2, GFY, DPEP1, SCN9A, PAPOLB, TSGA10IP, UBA1, CD99L2, NPM1, BTNL8, COX17, SUN3, ZNF441, HEPH, CFAP45, EME2, EIF3CL, COL11A2, JUN, ADAM12, MLIP, GRAP2, EPN3,
PRSS33, RBKS, CDH15, SH2D3C, TEX35, GPR158, CXCR4, GSTZ1, ABCA4, OAF, FAM178B, EEF1G, ANGPTL7, PLEK2, LHX6, C11orf86, VARS2, GBP6, NATD1, MUSTN1, SRPK1, FPR1, ANKRD22, ZNF581, SYF2,
NHLH2, ALAS2, CALY, OR2A5, ZMYND12, LYPD5, SCN10A, OR51A7, DQX1, F7, GASK1B, ATG9B, RGS22, HLA-DRA, FGF4, MDFIC2, FCRLB, BATF2, FAM228A, ALX4, HIF1A, NAA10, BAHCC1, TNMD, PLVAP,
SRRD, SYTL4, UBE2L5, CYP2C19, MARCHF2, ERGIC3, ADM5, MST1, SLC26A7, KRT86, RGPD1, FAM81B, H2BC1, SPACA9, RFXANK, VPS26A, C6orf52, TSPAN1, COL12A1, TCERG1L, COX18, LAMA4, CLSPN, TMPRSS7, OAS3,
LPO, KLF5, KRTAP13-4, TFEB, TBC1D22A, STKLD1, FUOM, HSPB2, TNFSF13, LRRC49, TNFSF14, TMEM86A, KAT5, LRP3, TIMELESS, EMILIN1, SCT, COMMD7, PTPRB, CFB, VSIR, ACSS1, PITPNM2, RPS26, UBR5,
ETV7, NLRP2, CFAP299, SLC47A1, CER1, TRPV3, PCDHA6, ACRBP, HPCAL4, ZNF486, AAR2, TDO2, KLHL6, PDZD7, TFAP2E, TREX2, PLN
